4EGI-1_SW 900
Homo sapiens, Harmonizome dataset Tahoe Therapeutics Tahoe 100M Perturbation Atlas

4EGI-1 perturbation in SW 900 cell line (Tahoe Therapeutics)

Set type: drug perturbation
Association: gene-drug perturbation associations by differential expression of gene following drug perturbation
Measurement: gene expression by RNA-seq

Increased expression (100):
- FTH1 (ferritin heavy chain 1)
- ITGA1 (integrin subunit alpha 1)
- SQSTM1 (sequestosome 1)
- HMGA2 (high mobility group AT-hook 2)
- CXCL8 (C-X-C motif chemokine ligand 8)
- ATP2B1 (ATPase plasma membrane Ca2+ transporting 1)
- ANKRD28 (ankyrin repeat domain 28)
- HSP90B1 (heat shock protein 90 beta family member 1)
- EEF2 (eukaryotic translation elongation factor 2)
- TPT1 (tumor protein, translationally-controlled 1)
- VIM (vimentin)
- ASPH (aspartate beta-hydroxylase)
- CTSB (cathepsin B)
- ZSWIM6 (zinc finger SWIM-type containing 6)
- CLIP2 (CAP-Gly domain containing linker protein 2)
- FTL (ferritin light chain)
- CALR (calreticulin)
- TFPI (tissue factor pathway inhibitor)
- HSP90AB1 (heat shock protein 90 alpha family class B member 1)
- NTN4 (netrin 4)
- RPS8 (ribosomal protein S8)
- SFTPA2 (surfactant protein A2)
- RFX2 (regulatory factor X2)
- CDH11 (cadherin 11)
- RPL31 (ribosomal protein L31)
- NALF1 (NALCN channel auxiliary factor 1)
- NR3C1 (nuclear receptor subfamily 3 group C member 1)
- PABPC1 (poly(A) binding protein cytoplasmic 1)
- ITGA3 (integrin subunit alpha 3)
- TMED9 (transmembrane p24 trafficking protein 9)
- ABL2 (ABL proto-oncogene 2, non-receptor tyrosine kinase)
- RPS27 (ribosomal protein S27)
- EMP1 (epithelial membrane protein 1)
- PPP1R15A (protein phosphatase 1 regulatory subunit 15A)
- TMEM156 (transmembrane protein 156)
- ENO1 (enolase 1)
- RPL23 (ribosomal protein L23)
- VEGFA (vascular endothelial growth factor A)
- TMED2 (transmembrane p24 trafficking protein 2)
- FNDC3A (fibronectin type III domain containing 3A)
- RAI14 (retinoic acid induced 14)
- RACK1 (receptor for activated C kinase 1)
- SVIL (supervillin)
- LHFPL2 (LHFPL tetraspan subfamily member 2)
- CAMK1D (calcium/calmodulin dependent protein kinase ID)
- CD55 (CD55 molecule (Cromer blood group))
- MMAB (metabolism of cobalamin associated B)
- AKAP12 (A-kinase anchoring protein 12)
- NFATC2 (nuclear factor of activated T cells 2)
- B2M (beta-2-microglobulin)
- HIVEP2 (HIVEP zinc finger 2)
- BHLHE40 (basic helix-loop-helix family member e40)
- AGPAT4 (1-acylglycerol-3-phosphate O-acyltransferase 4)
- GPC6 (glypican 6)
- ATF3 (activating transcription factor 3)
- IGF2BP2 (insulin like growth factor 2 mRNA binding protein 2)
- MYO10 (myosin X)
- HSPA1A (heat shock protein family A (Hsp70) member 1A)
- RASAL2 (RAS protein activator like 2)
- ANXA5 (annexin A5)
- SGMS2 (sphingomyelin synthase 2)
- PTGS2 (prostaglandin-endoperoxide synthase 2)
- FAT1 (FAT atypical cadherin 1)
- SOX9 (SRY-box transcription factor 9)
- HSPH1 (heat shock protein family H (Hsp110) member 1)
- VCAN (versican)
- RAB7A (RAB7A, member RAS oncogene family)
- STC1 (stanniocalcin 1)
- BASP1 (brain abundant membrane attached signal protein 1)
- AKAP9 (A-kinase anchoring protein 9)
- RPL13A (ribosomal protein L13a)
- PDIA4 (protein disulfide isomerase family A member 4)
- FAM13A (family with sequence similarity 13 member A)
- ZEB2 (zinc finger E-box binding homeobox 2)
- FMNL2 (formin like 2)
- FOS (Fos proto-oncogene, AP-1 transcription factor subunit)
- PLCB1 (phospholipase C beta 1)
- UBC (ubiquitin C)
- RPL35A (ribosomal protein L35a)
- IMMP2L (inner mitochondrial membrane peptidase subunit 2)
- MLF1 (myeloid leukemia factor 1)
- ETS1 (ETS proto-oncogene 1, transcription factor)
- UBL3 (ubiquitin like 3)
- PRKG1 (protein kinase cGMP-dependent 1)
- PAWR (pro-apoptotic WT1 regulator)
- MAPKAPK2 (MAPK activated protein kinase 2)
- CD109 (CD109 molecule)
- LMAN2 (lectin, mannose binding 2)
- EEF1G (eukaryotic translation elongation factor 1 gamma)
- LTBP1 (latent transforming growth factor beta binding protein 1)
- EZR (ezrin)
- MACF1 (microtubule actin crosslinking factor 1)
- RPL12 (ribosomal protein L12)
- DHX34 (DExH-box helicase 34)
- CNIH3 (cornichon family AMPA receptor auxiliary protein 3)
- MOK (MOK protein kinase)
- TM4SF1 (transmembrane 4 L six family member 1)
- ZFAND5 (zinc finger AN1-type containing 5)
- RPL5 (ribosomal protein L5)
- PKP2 (plakophilin 2)

Decreased expression (100):
NRG1, NAMPT, ITGA2, CYP1B1, NDRG1, FN1, CENPF, AHR, VCL, RBM39, P4HB, GAPDH, NUCKS1, PTMA, ASPM, NPM1, MKI67, APLP2, EFNA5, FRY, MYH9, HIF1A, GOLT1B, UBR5, PKM,
TMEM263, FNBP1, MBD5, OGA, ZNF292, ETV6, GRB10, TXNIP, ZFP36L1, POTEF, CANX, TMEM165, TOP2A, S100A6, SLC5A3, PRRC2C, MAP1B, SPTBN1, TRIO, MT2A, ANLN, MGAT5, MRPS6, DUSP5, HNRNPA2B1,
RUNX2, IRAK3, NEK7, TBC1D22A, XPO1, TAS2R14, BIRC3, CDC73, MAP4K4, LUC7L3, P4HA1, FNDC3B, PLOD2, OSMR, AGAP1, TRA2A, GBE1, UGCG, ERO1A, ZMYND8, KMT2E, SRPK2, RUNX1, ETNK1, TMSB10,
ARL6IP1, SYT1, PTBP3, CPEB4, HDGF, HSPA5, TENM4, MCTP2, MIS18BP1, NAP1L1, INSIG2, ARID4B, PTK2, WDR1, SCLT1, ARHGAP35, GPCPD1, ARHGEF12, UBA6, RRBP1, SCD, HPCAL1, NKTR, HNRNPH1, CARD16
